# CPC011 A549 6H-milrinone-10.0

Organism: Homo sapiens
Source: Enrichr library LINCS L1000 Chem Pert
Set type: genes differentially expressed after treatment with a drug or compound
Resource: https://clue.io/

Up-regulated or higher (69):
- ACBD3 (acyl-CoA binding domain containing 3)
- ACTG1 (actin gamma 1)
- ADD3 (adducin 3)
- ANK1 (ankyrin 1)
- AREG (amphiregulin)
- ARL2BP (ARF like GTPase 2 binding protein)
- ATF1 (activating transcription factor 1)
- B9D2 (B9 domain containing 2)
- BNIP3 (BCL2 interacting protein 3)
- CASP1 (caspase 1)
- CDC14A (cell division cycle 14A)
- CDKN1B (cyclin dependent kinase inhibitor 1B)
- CLCA2 (chloride channel accessory 2)
- CRISP3 (cysteine rich secretory protein 3)
- CXCL2 (C-X-C motif chemokine ligand 2)
- CYSLTR2 (cysteinyl leukotriene receptor 2)
- CYTH1 (cytohesin 1)
- DCAF11 (DDB1 and CUL4 associated factor 11)
- DKFZP434A062 (uncharacterized LOC26102)
- DLEC1 (DLEC1 cilia and flagella associated protein)
- DMAC2 (distal membrane arm assembly component 2)
- DNM1L (dynamin 1L)
- DOCK6 (dedicator of cytokinesis 6)
- EPB41L1 (erythrocyte membrane protein band 4.1 like 1)
- FAM53B (family with sequence similarity 53 member B)
- GJB3 (gap junction protein beta 3)
- GM2A (ganglioside GM2 activator)
- GULP1 (GULP PTB domain containing engulfment adaptor 1)
- HMOX1 (heme oxygenase 1)
- HNRNPH3 (heterogeneous nuclear ribonucleoprotein H3)
- HSPA13 (heat shock protein family A (Hsp70) member 13)
- HUNK (hormonally up-regulated Neu-associated kinase)
- HUS1 (HUS1 checkpoint clamp component)
- ID3 (inhibitor of DNA binding 3)
- ID4 (inhibitor of DNA binding 4)
- IER3IP1 (immediate early response 3 interacting protein 1)
- IL12A (interleukin 12A)
- IL22RA1 (interleukin 22 receptor subunit alpha 1)
- ITGB5 (integrin subunit beta 5)
- ITIH4 (inter-alpha-trypsin inhibitor heavy chain 4)
- KCNK7 (potassium two pore domain channel subfamily K member 7)
- KIAA0509
- KLK13 (kallikrein related peptidase 13)
- LPCAT4 (lysophosphatidylcholine acyltransferase 4)
- MFNG (MFNG O-fucosylpeptide 3-beta-N-acetylglucosaminyltransferase)
- NOS2 (nitric oxide synthase 2)
- NPAS2 (neuronal PAS domain protein 2)
- NPM1 (nucleophosmin 1)
- NPM3 (nucleophosmin/nucleoplasmin 3)
- NR4A3 (nuclear receptor subfamily 4 group A member 3)
- NRIP3 (nuclear receptor interacting protein 3)
- NTRK2 (neurotrophic receptor tyrosine kinase 2)
- OPA1 (OPA1 mitochondrial dynamin like GTPase)
- PDIA5 (protein disulfide isomerase family A member 5)
- PPP4C (protein phosphatase 4 catalytic subunit)
- PTPN21 (protein tyrosine phosphatase non-receptor type 21)
- PTPN22 (protein tyrosine phosphatase non-receptor type 22)
- QKI (QKI, KH domain containing RNA binding)
- RFC5 (replication factor C subunit 5)
- RPL39L (ribosomal protein L39 like)
- SLC27A3 (solute carrier family 27 member 3)
- SMC3 (structural maintenance of chromosomes 3)
- TAF6 (TATA-box binding protein associated factor 6)
- TAX1BP1 (Tax1 binding protein 1)
- TCFL5 (transcription factor like 5)
- TOX (thymocyte selection associated high mobility group box)
- ZNF821 (zinc finger protein 821)
- ZNF83 (zinc finger protein 83)
- ZNF862 (zinc finger protein 862)

Down-regulated or lower (47):
AASS, ABHD2, ACTL7B, ACTL8, ADGRG1, ANGPT2, ANO10, ATF7IP, BLNK, BLOC1S1, C1orf35, CACNB2, CALR, CIB2, CLSPN, CPN2, CPNE3, DOCK9, DYNLT3, EHMT1, ENO1, EPB41L2, ESR1, FN1, FOS,
FUT4, GALNT7, GCAT, GTF2E2, GYG2, HESX1, IFNA2, IL6ST, ITGB5, KAZN, LIPA, PLS3, PPIL2, SNHG20, TIPARP, YKT6, ZNF783, ZNF787, ZNF79, ZNHIT2, ZNHIT3, ZNHIT6
